Organism: Homo sapiens
Source: Harmonizome dataset Tahoe Therapeutics Tahoe 100M Perturbation Atlas
Set type: drug perturbation
Association: gene-drug perturbation associations by differential expression of gene following drug perturbation
Measurement: gene expression by RNA-seq

Increased expression (100):
NEBL PPP1R15A DCBLD2 ARHGAP42 CTNND1 NPM1 EEF2 STT3B SPTBN1 IGF2BP2 HIVEP2 HSPA8 OSBPL10 ABTB2 NCEH1 RPS3 MED13L DSPP KDM3A CDC42BPA RBM39 CUL3 NKD1 H1-0 VCL
EPS8 CALM2 B4GALT5 PPP6R3 SMAD3 MAPK8 PRRC2C TGFBR2 PCBP2 AFDN CEMIP HIVEP3 HNRNPA1 HNRNPH1 TRIM2 EXT1 HNRNPU SMURF2 FTH1 CTNNA1 RPS2 ARHGEF12 ADAM19 CTNNB1 STAT1
DOCK4 PCLO TOP1 HSP90AB1 MYH9 RAD21 NAMPT CTDSPL MATR3 OGT SNX9 FLNA EIF4G2 TOP2B MYO1E KDM6A EIF3A TJP1 LMTK2 PMEPA1 RAPGEF2 AKAP13 PTPN1 MACF1 ATL2
ANKRD11 RACK1 JMJD1C HMGB2 NEK7 PSME4 PLEC SIK3 NCKAP1 LUC7L3 WWOX USP9X USP6NL EIF1 FHL2 ARHGAP26 AHNAK RBM25 PARD3B SPAG9 EVA1C DYRK1A KIF5B LRRFIP2 TOM1L2

Decreased expression (100):
GAPDH, MAML2, PABPC1, FTL, EGR1, NDRG1, TMEM123, ZBTB20, PTMA, PKM, GPRC5A, PPDPF, LOC112694756, DLG1, GNAS, LDHA, GMDS, TMSB10, HLA-A, KRT8, SCD, P4HA1, ZMYND8, AGAP1, CTSD,
ITGB4, PERP, TIMP2, EHBP1, HMGA1, GBE1, FRMD5, HM13, SERPINE2, FNDC3B, SLC2A1, DYNLRB1, SPDYA, MXD1, POTEF, TEAD1, VOPP1, KRT19, HDAC9, PGK1, ANXA2, P4HB, SLC38A2, KPNB1, ACTR2,
NUFIP2, CYP2S1, MAP1LC3B, MYH14, ZBTB38, TMEM47, SPNS2, JUP, UBC, ZFP36L1, FOSL1, PHLDA1, NABP1, ZKSCAN1, GNPDA1, NFIA, DEK, INTS6, MRPS6, S100A6, YWHAB, FRAS1, EZR, EGLN3, SLC2A3,
CMIP, USP34, CD44, CLDN3, PFN1, TOB1, TUBB, IER3, SPINT2, KLK10, RUNX1, C6orf132, SLC5A3, TAF15, FOS, UBE2C, RPS11, DIAPH2, CBFA2T2, DST, ARL4C, IFITM3, WASF2, N4BP2L2, S100A10

Gene list: RMC-6236_SW1417
RMC-6236 perturbation in SW1417 cell line (Tahoe Therapeutics)
